CPC018 HT29 6H-fenbendazole-10.0
Homo sapiens, Enrichr library LINCS L1000 Chem Pert

Set type: genes differentially expressed after treatment with a drug or compound
Resource: https://clue.io/

Up-regulated or higher (24):
- APOA1 (apolipoprotein A1)
- SH3BP5 (SH3 domain binding protein 5)
- APMAP (adipocyte plasma membrane associated protein)
- CHRNA4 (cholinergic receptor nicotinic alpha 4 subunit)
- CBFA2T2 (CBFA2/RUNX1 partner transcriptional co-repressor 2)
- DSG2 (desmoglein 2)
- TCERG1 (transcription elongation regulator 1)
- CACNG4 (calcium voltage-gated channel auxiliary subunit gamma 4)
- CAPN10 (calpain 10)
- ICAM1 (intercellular adhesion molecule 1)
- ARHGAP25 (Rho GTPase activating protein 25)
- POP4 (POP4 ribonuclease P/MRP subunit)
- ACSBG1 (acyl-CoA synthetase bubblegum family member 1)
- ANKRA2 (ankyrin repeat family A member 2)
- BATF (basic leucine zipper ATF-like transcription factor)
- SATB1 (SATB homeobox 1)
- CACNG5 (calcium voltage-gated channel auxiliary subunit gamma 5)
- GNAS (GNAS complex locus)
- HLF (HLF transcription factor, PAR bZIP family member)
- HOMER2 (homer scaffold protein 2)
- FASTKD5 (FASTK mitochondrial RNA regulator 5)
- SPDL1 (spindle apparatus coiled-coil protein 1)
- ARRB2 (arrestin beta 2)
- PIGB (phosphatidylinositol glycan anchor biosynthesis class B)

Down-regulated or lower (25):
- PHC1 (polyhomeotic homolog 1)
- ZWINT (ZW10 interacting kinetochore protein)
- HMBS (hydroxymethylbilane synthase)
- KIF18B (kinesin family member 18B)
- PMPCA (peptidase, mitochondrial processing subunit alpha)
- PROS1 (protein S)
- NOS3 (nitric oxide synthase 3)
- ATP6V0A1 (ATPase H+ transporting V0 subunit a1)
- GUF1 (GTP binding elongation factor GUF1)
- IGFALS (insulin like growth factor binding protein acid labile subunit)
- RARB (retinoic acid receptor beta)
- NPEPL1 (aminopeptidase like 1)
- KAZALD1 (Kazal type serine peptidase inhibitor domain 1)
- ST3GAL6 (ST3 beta-galactoside alpha-2,3-sialyltransferase 6)
- ATP1B1 (ATPase Na+/K+ transporting subunit beta 1)
- ZWILCH (zwilch kinetochore protein)
- GFPT1 (glutamine--fructose-6-phosphate transaminase 1)
- ZXDB (zinc finger X-linked duplicated B)
- AURKA (aurora kinase A)
- FZD9 (frizzled class receptor 9)
- CCNC (cyclin C)
- ITGB3 (integrin subunit beta 3)
- NR2F6 (nuclear receptor subfamily 2 group F member 6)
- FMO2 (flavin containing dimethylaniline monoxygenase 2)
- PNLIPRP2 (pancreatic lipase related protein 2 (gene/pseudogene))
